Organism: Homo sapiens
Source: Harmonizome dataset NIBR DRUG-seq U2OS MoA Box Gene Expression Profiles
Set type: drug perturbation
Association: gene-drug perturbation associations by differential expression of gene following drug perturbation
Measurement: gene expression by RNA-seq

Decreased expression (3):
SCAMP2 RPL32 NPIPB5

Set: BC-37-HI51_0.01uM
Dose=0.01uM, Adenosine antagonist-1, Adenosine A2B Antagonists;Adenosine A3 Antagonists targeting ADORA2B, ADORA3 (Novartis, 10291948)
Link: https://pubchem.ncbi.nlm.nih.gov/compound/10291948
